# A549 LOMUSTINE 1ΜM 24H

Organism: Homo sapiens
Source: Enrichr library Sciplex Drug Perturbation Signatures 2025
Set type: genes differentially expressed after treatment with a drug or compound
Resource: https://jaspar.elixir.no/

Up-regulated or higher (498):
AATF, ABCC1, ABCC2, ABLIM1, ABTB3, ACSL3, ACTN4, ADAM9, ADIPOR1, ADNP, ADRM1, AHNAK, AHNAK2, AKAP10, AKAP11, AKR1B1, AKR1B10, AKR1C3, ALDH1A1, ALG8, AMBRA1, ANKRD52, ANXA1, ANXA4, ANXA8L1,
AOPEP, AP1S3, ARHGAP11B, ARHGAP35, ARID4B, ASAP1, ASF1B, ASPH, ASTN2, ASXL2, ATAD5, ATG7, ATL3, ATP11A, ATP2C1, ATP9B, ATRX, ATXN10, ATXN7L1, AURKA, AURKB, AVEN, AVL9, B4GALT5, BARD1,
BAZ1B, BDP1, BLTP1, BPTF, BRCA1, BRD10, BUD23, BZW2, CACNA2D1, CAND1, CANT1, CAPRIN1, CAPZB, CAVIN1, CBX1, CCDC125, CCDC142, CCDC6, CCDC85B, CCND1, CCND3, CD2AP, CD81, CDCA2, CDK5RAP2,
CDKAL1, CELF1, CENPF, CENPK, CENPP, CEP112, CEP128, CEP152, CEP290, CHCHD3, CHD3, CHURC1, CKAP5, CLCN4, CLEC16A, CLIC1, CLTC, CNKSR3, CNTLN, COL5A2, COMMD1, COMMD10, COP1, CORO1C, CPLX2,
CSNK1G1, CUEDC1, CUL2, CWC27, CYFIP1, CYP24A1, CYP4F11, CYRIB, DCBLD1, DDHD2, DDI2, DDX3X, DDX46, DENND5B, DENR, DFFA, DGKD, DHCR24, DHDDS, DHX34, DHX8, DIAPH3, DIP2C, DKC1, DLG1,
DLST, DNAJC3, DNAJC7, DST, DTX2, E2F3, ECT2, EDF1, EFNA5, EHD1, EIF2S1, EIF3B, EIF3H, EIF4G3, ENC1, EP300, EPB41L1, ERGIC2, ESF1, EXO1, EXOC4, EZH2, FAM13B, FBN2, FBXW7,
FCHSD2, FLNB, FLOT2, FNBP4, GABRB3, GALNT1, GAPDH, GARRE1, GAS2L3, GATD1, GCLC, GLI2, GLIS3, GMDS, GOLM2, GPATCH11, GPBP1L1, GPC6, GSE1, GSR, GTF2I, GUCY1A2, H2AZ2, H3-3B, HACD3,
HCFC1, HDGFL3, HECW1, HELLS, HEXIM1, HLCS, HMG20A, HMGXB4, HNRNPF, HP1BP3, HSP90AA1, HSPA5, HSPA8, HSPH1, IER5L, IGF1R, IGF2BP3, IGSF11, ILF3, IMMP2L, INPP4B, JADE3, JAK1, JAZF1, KANK2,
KANSL1, KAT6A, KAT6B, KHSRP, KIAA0232, KIF14, KIF1B, KIF2A, KNTC1, KPNB1, KRT18, KRT7, KRT8, KRT81, KYNU, LAPTM4B, LARP1, LDHB, LMNB1, LPP, LRBA, LRIF1, LRRC23, LYPLA1, MACROH2A1,
MAGI3, MAML3, MAP1B, MAP3K14, MAP3K3, MAP7, MAPK14, MAPKAP1, MARK2, MARK3, MCM10, MCPH1, MED12, MED13, MED27, MELK, MESD, METTL2A, MGLL, MGST1, MICAL3, MICU1, MINDY2, MLLT3, MMS19,
MORC4, MPG, MPHOSPH9, MPP3, MPRIP, MRTFA, MSH3, MUSK, MYADM, MYO10, MYO1B, MYO1E, MYOF, MZT2A, NAA50, NAE1, NANS, NBAS, NCAPG2, NCEH1, NCOA3, NEBL, NFIA, NLK, NMRAL1,
NPM1, NRCAM, NRF1, NSD1, NSD3, NSMCE2, NT5DC2, NTRK3, NUCKS1, NUDT5, NUFIP2, NUP107, NUP160, NUP42, NUP98, NUSAP1, OGA, OGDH, ORC5, OSBPL9, OXNAD1, PA2G4, PACSIN2, PARD3, PARD3B,
PCDH9, PCID2, PCLAF, PCNX4, PDE4B, PDE4D, PDE6D, PDE7A, PDPK1, PDS5A, PHF12, PHGDH, PIBF1, PIEZO1, PIGT, PIP4K2A, PIR, PKN2, PLCE1, PLCH1, PLCXD3, PLEKHA6, PLOD2, POLR1D, POM121,
PPIG, PPIP5K1, PPP1R10, PPP1R9B, PPP2R2A, PPP3CA, PRKCA, PRKCE, PRKD1, PRKD2, PRKDC, PRKRIP1, PROCR, PRRC2C, PRSS23, PSIP1, PSMB7, PSMC4, PSME4, PSMF1, PTPN14, PTPRG, PTPRJ, PTPRM, PUF60,
PUM2, PUM3, QSER1, R3HDM1, RAB10, RAB8B, RALGAPA2, RALGPS1, RANBP17, RAPGEF2, RARB, RASAL2, RBBP6, RBL1, RBM26, RBM47, RBMX, REXO4, RFX3, RGS17, RNF10, RNF168, RNF217, RNGTT, ROBO1,
RPF2, RPL38, RPS6KA3, RPTOR, RRM1, RSRC1, RTN4, S100A10, SASH1, SEC23A, SEC23B, SEC62, SESN3, SETD3, SFRP1, SGCD, SH3RF2, SHTN1, SKA2, SLC11A2, SLC19A1, SLC22A3, SLC25A15, SLC25A3, SLC35F2,
SLC7A5, SLIT3, SLX4IP, SMG1, SMG6, SMIM44, SND1, SP3, SPIDR, SPRED2, SPTBN1, SPTLC2, SRBD1, SRC, SRGAP2, SRPK2, SSH2, SSR2, STAMBP, STAT1, STAU2, STIP1, STK32B, STXBP1, SUPT20H,
SUSD1, TAC4, TBC1D22A, TBC1D5, TBCD, TBL1XR1, TCAF1, TEAD1, TET1, TFDP1, TFPI2, TGOLN2, THADA, THRAP3, TIMD4, TJP1, TKT, TMEM120B, TNKS, TNPO2, TOP2A, TP53, TPD52, TPI1, TPM1,
TPR, TPX2, TRA2B, TRAPPC9, TTLL10, TUBA1C, TUBB, TUBB4B, TUBD1, TXNRD1, TYW1B, UBE2G2, UBE2R2, UBE2S, UBR5, UBTF, UGGT2, ULK4, UPF2, USP48, USP54, USP9X, UTRN, UTY, VAV3,
VEZT, VPS72, VRK1, WBP1L, WDPCP, XPO6, XRCC6, YME1L1, YWHAB, ZC3H7A, ZC3H8, ZC3HAV1, ZER1, ZFAND3, ZNF195, ZNF207, ZNF292, ZNF407, ZNF518A, ZNF609, ZNRF3, ZRANB3, ZWILCH

Down-regulated or lower (500):
JMJD1C, WARS1, FN1, IL13RA1, RPS16, PHACTR2, PGRMC2, TBC1D8, FAU, TOMM40, SF3B1, EVA1C, XPO1, FUT8, CLU, TM9SF2, QRICH1, ALDH3A2, ITFG2, CHRNA5, RBBP8, MCM9, IPO9, CEACAM6, RRBP1,
FLNA, LRMDA, CCDC88A, MYO9A, ZSWIM7, NTN4, RSL1D1, GCNT2, PERP, ATOSA, PLAUR, EPAS1, CTSD, ABI2, ERO1A, ZBTB20, NRP1, GOLM1, LPGAT1, POLR3B, ADAM10, AKAP12, HIPK2, SMAD3, EDN1,
HECTD1, ERN1, RRAS2, ERRFI1, RPL12, TRRAP, PIGB, UBE4A, TNRC18, ENSA, ADD3, WDR59, UTP14A, TPT1, PTGS2, PHB2, PLD5, ENTPD4, SVIL, SLC35F3, YWHAZ, AFTPH, THSD7A, CYB5B, RPL15,
PPFIBP1, AGFG1, CDC42BPA, CACNA1D, SLC9A8, NOP58, HSP90B1, MCU, LIMCH1, RFX2, CDK13, CA12, SESTD1, KCMF1, SIPA1L3, AVPI1, U2SURP, SIRT1, CARMIL1, FAM234A, NCOA7, BICRAL, GDI2, SPAG9, FCGBP,
HEATR1, ASPHD1, SQSTM1, NDUFA10, NECTIN2, SMOX, RAB1A, RNF216, PHLDB2, PDE8A, ACTG1, GULP1, PDPR, PLA2G4A, SERPINE1, KEAP1, TMEM41B, STAU1, PLEKHA7, ENO1, CPLANE1, FGA, FTL, FGG, LDLRAD4,
ANKIB1, ATXN2, SH3BP4, ITPR2, SRPK1, BMPR2, MLLT10, DNAJC11, TACC2, CLINT1, TC2N, SLC39A11, RPL28, MAST4, EPS8, REV1, KHDC4, STRN3, ARHGAP5, ANXA13, PCNX2, DNPEP, ZNF500, PBX1, CYSTM1,
BAZ2A, PHF21A, KMT2C, NCOR1, RMND5A, USP25, KDM2A, LAMB1, ERC2, CAPNS1, PDXDC1, POC1B, CBFA2T2, PSPH, HDLBP, LAMA5, PTEN, PHPT1, FLVCR1, NR3C1, AGR2, DSG2, PRKCSH, ITGB4, SLC2A3,
RPS24, ARHGEF3, GRID1, CAMK2D, SIK3, RNF145, MLPH, ANK3, ATP1B1, BOD1L1, CD46, DUSP16, CANX, BCL2L13, APBB2, SMAD2, DDB2, GAK, DUSP5, TMTC2, CERS6, BICC1, RHOF, TAOK1, ARHGAP26,
C5, PRKAA2, DNAJC22, DDHD1, ANP32B, N4BP2L2, B4GALT1, MFHAS1, ARHGEF28, MEF2A, ARL15, JADE1, CATSPERB, UBL4A, TRIP12, P3H4, PPM1H, RMND5B, NIPBL, FXR1, MARCHF7, PMM2, OPHN1, RPS2, MUC5AC,
RERE, CRIM1, MAP3K8, PSMD12, AKT3, PKP4, CHST11, HIF1A, SEC31A, ATAD2B, NFAT5, CPM, IBTK, HIP1, LNX1, ABCC4, SERINC3, WDR44, SH3KBP1, CHGB, LAMC1, RPL37A, VPS13B, DLGAP3, EPC1,
TCP11L1, KDSR, TNRC6B, KANK1, SEPTIN9, COL4A3, ZFC3H1, UACA, MAPK6, RACK1, DIP2B, TCF12, FBXL20, ARHGDIA, TMSB10, ABL1, BCL9L, KMT2E, KIF16B, TPM4, ANXA2, ITGA3, TNPO1, ABHD3, TCEA1,
NRG1, CNNM2, AHI1, DEK, SRSF4, ITSN2, MACROD2, SIDT1, ZFHX3, ATP6V0E1, RAB3B, VPS13C, CDC50A, ANKRD27, DNAJC5, HSPD1, CMTM4, CD55, MUC5B, SKIL, OLA1, RPS23, ACTN1, ALDH3A1, FGB,
CUX1, CRK, SHANK2, LRP10, PPP1R9A, BIRC6, SCYL2, RPS18, EGFR, UBB, SEC16A, GTF3C2, HERC4, TSPAN14, PDE3A, AK1, RHPN2, RAB3GAP2, TBL1X, IMMP1L, TRAF3, COL27A1, LDLRAD3, SYAP1, SNRPB,
IP6K1, ZMYM2, ADAMTS10, TM4SF1, SHLD1, RABGAP1L, TTC19, ELL2, PHYKPL, GPATCH1, SLC38A10, UTP4, KIAA1549, EEIG1, NDFIP1, ENOSF1, RPS3, LGR4, EPHX1, COQ10B, NCKAP5, MTUS1, GOLGB1, PHLPP1, TACC1,
PTK2, CTSL, WDR45B, NOVA1, VMP1, VPS54, RAP1GAP2, SLC12A2, LIMD1, BMPR1B, DNM1L, RBM15, PLEKHH2, NGLY1, PCNX1, GRAMD1B, APP, SPIRE1, PTP4A2, RPS11, GPR39, KLHL29, PIK3CB, RNF115, EIF5AL1,
ST6GAL2, CFH, BCAS3, RPS21, KLHL28, MTA3, CLSTN1, CDC42BPB, PAPPA, KIF13B, BFAR, ETV4, RNF130, MAVS, INTS10, KLF5, MAP4K3, REEP3, SEZ6L2, HSP90AB1, PIP5K1A, NFX1, NT5C2, CP, GRIN2D,
CPEB4, GPX2, NVL, RHEB, NR1D2, VDAC2, VASP, USPL1, STAT3, CUL5, LARGE1, RAD51B, PSMA3, FTH1, LLGL2, SLC25A13, SYNRG, PPIB, INSR, PIGL, CLIP2, PIAS1, NSMCE1, RAP1B, USP36,
UBAP1, BBS4, NEDD8, DNAJC16, ATP2B1, RPL18, RRN3, SETBP1, ATP6V1D, TTC28, KRT19, SENP6, DOCK4, EEF1D, PON2, MAP4, P4HB, CCDC91, CSGALNACT1, PTBP3, BRIP1, BICDL1, LMAN1, GANAB, GPRC5A,
PLAA, GBE1, SLC23A1, UBE2K, PAFAH1B1, ANKRD11, NHP2, REV3L, SERINC5, TLE5, APIP, AARS1, RPL30, METTL16, CSPP1, KDM5A, NPAS2, IRS2, CEMIP, ITGB5, RIN2, FHIT, TNFSF15, PLEKHA5, BSG,
CNTNAP3B, FOSL1, MINK1, PTPN11, ABHD12, GAREM1, ABCC3, ZNF644, HERC1, PTPRK, NR4A2, FAM168A, TAPBP, GPCPD1, SCN9A, RPL5, SNRPD2, SFTPA2, KIFC3, CLDN2, SIPA1L1, MED13L, IGFBP4, THSD4, FARS2
